Gene set: MGS320 Murine prim myotube MyoD deficient 24h diff v 0h diff GSE10430
Species: Mus musculus
Database: Enrichr library SysMyo Muscle Gene Sets
Study: GSE10430
Set type: genes differentially expressed in disease samples or models against controls
Resource: http://sys-myo.rhcloud.com/

Down-regulated or lower (300):
Cip2a, Kif2c, Nsun2, Cdca3, Pole2, AU020206, Chaf1b, Aspm, Ddx21, Lsm4, G3bp1, Smad7, Nme1, Nop58, Snrpd3, Mrto4, Cdk1, Rcc2, Eri2, Incenp, Srsf1, Nup85, Racgap1, Epha2, Bcat1,
Mcm10, Hbegf, Tkt, Atf4, Ccnb2, Dph5, Wdr46, Otud4, Uck2, Traip, Phc2, Ino80e, Prim2, Las1l, Iqgap3, Mcm2, Abcb1b, Sigmar1, Hat1, Sfxn1, Snrnp40, Mki67, Rfc2, Rpa3, Grem2,
Aurka, Adsl, Dnph1, Asf1b, Tes, Gnl3, Smn1, Gjb3, Ckap2, Orc6, Cks1b, Haus6, Serpinf1, Mad2l1, Nhp2, Fen1, H2ax, Rfc3, Hmgn5, Aurkb, Nusap1, Skil, Bola2, Ak2, Birc5,
Gm7846, Fosl1, Trim59, Ruvbl2, Ccnf, Thyn1, Ccnd1, Kras, Ifrd2, Nup107, Brca1, Cdca8, Cdca5, Klf10, Ddx27, Ppm1g, Dusp9, Rrm1, Ebna1bp2, Sf3b5, Gspt1, Fkbp5, 2810025M15Rik, Kif20a, Dnmt1,
Rfc4, Rcc1, Npm3-ps1, Nup62, Mcm5, Cdc45, Ppa1, Dpy30, Topbp1, Actr2, Rbl1, Eif4g1, Nucleolin, Rad51, Tacc3, Pmf1, Rpa1, Cdc6, Wnk1, Cdt1, Uhrf1, Anln, Dnajc2, Kif23, Tipin,
Rpsa, Rbm14, Kif11, Selenoh, Apex1, Wdr43, Ftsj3, Alcam, Dck, Thap12, Shmt1, Chst2, Nop2, Diaph3, Gdf15, Timp1, Hells, Grk6, Lin9, Grwd1, Rps6ka4, Gmnn, Sfpq, Ugdh, Myc,
Gnptab, Tk1, Pttg1, Kif22, Pom121, Ccna2, Zpr1, Wdhd1, Tagln2, Plk1, Mcm4, Lsm3, Ctbp2, Coro1c, Srrt, Pum3, Exo1, Aprt, Haus3, Pla2g4a, Srm, Abce1, Lbr, Por, Pprc1,
Ect2, Plec, Mcm3, Ckap5, Gpd2, Smarcc1, Cenpa, Noc4l, Dtl, Pola1, Dctpp1, Wee1, Rrs1, Ssrp1, Parp2, Chek1, Usp1, Top2a, Rrm2, Cdkn3, Vrk1, Fignl1, Cdc25c, Pimreg, Areg,
Haspin, Piga, Ube2t, Trip13, Polr1a, Smarca4, Pdgfa, Bok, Pold1, Thumpd1, Dna2, Prps1, Naa10, Fkbp11, Dtymk, U2surp, Cdca7, Psmg1, Bub3, Ppan, Spag5, Alyref, Vegfa, Nek2, Xpot,
Acot7, Xpo1, Gzmd, Vars1, Srsf2, Cad, Cdca4, Banf1, Acsl5, Gtse1, Pkm, Mre11a, Spdl1, Prkg2, Cenpv, Nup188, Foxm1, Tcf19, Smc4, Ttk, Iqgap1, Bub1, Cdc20, Tubg1, Rangap1,
Bzw2, Lsm2, Ezh2, Plk4, Prim1, Eftud2, Ncaph, Nop16, Rsl1d1, Utp18, Ngf, 1810009A15Rik, Ndc80, Mybbp1a, Tyms, Dock5, Mis18bp1, Rfc5, Gar1, Fxyd5, Cenpe, Gclm, Ccnb1, Nasp, Naa38,
Id2, C1qbp, Klhdc4, Nans, Gsr, Hpf1, Nfatc1, Kcnn4, Rcl1, Cenpk, Prc1, Hnrnpm, Lmnb1, Smc2, Fkbp4, Srsf3, Rad51ap1, Txnrd1, Lig1, Nxt1, Dlgap5, Msn, Rrp1b, Aldh18a1, Kif4
